Glomerular Vs Podocyte Cosmc GSE126217 1
Mus musculus, Enrichr library RNAseq Automatic GEO Signatures Mouse

Study: GSE126217
Set type: genes differentially expressed between conditions of a GEO RNA-seq study

Up-regulated or higher (249):
Ch25h, Grp, Ankrd1, Frzb, Sdk1, Slc52a3, Camkk1, Sbsn, 2310022B05Rik, H6pd, Ifi27, Col5a1, Tpm4, Mdga1, Pappa2, Ptgfrn, Ptgs2, C1qtnf3, Insyn1, Efemp2, Slc34a2, Cimip5, Stab2, Adamts14, Tnfrsf19,
Vegfd, Ccn1, Serpine2, Fjx1, Prss23, Cxcl10, Rasa4, Pdlim4, Fhl1, Slc6a12, Sptbn5, Nexn, Rcn3, Slamf9, Rab34, Crct1, Lamc2, Cnn2, Ccdc68, Prag1, Col16a1, Acot7, Enho, Tinagl1, Susd2,
Fibin, Slc1a6, Hacd1, Csrp1, Fblim1, Ctsk, Tnip3, Ank1, Nid1, Cdh13, Bok, Glipr2, Cdsn, Plp2, Rprm, Zyx, Tnfaip3, Tnfrsf12a, Tmem150a, Cdc42ep3, Prnd, Ngf, Angpt2, Col4a2, S100a6,
Capg, Adamts2, Oit3, Pcdh7, Myo5b, Adamts12, Tubb6, Foxj1, Eng, Parp3, Nid2, Loxl4, Adamts1, Rhod, Clec4n, Pdgfa, Cd14, Klhl30, Adam9, Scarf2, Gpnmb, Ltbp2, Col6a3, Cxcl16, Ctps1,
Ptprq, Smyd1, Angpt4, Col14a1, Col4a1, Thbs4, Cd302, Bax, Cpne4, Mmp2, Adam12, Sost, Mmp10, Cebpa, Phldb1, Hpcal4, Cacnb3, Ftl1-ps1, Reep4, Plac9, Dact2, Hcn2, Adamtsl4, Oacyl, Serpine1,
P2ry6, Fgfrl1, Sprr2g, Spaar, Abcb1a, Lgals3, Tagln2, Maff, Greb1l, Pdlim1, Pcgf5, Col5a3, Cd248, Slco1a5, Gjb4, Mmp17, Edn1, Clec18a, Mamld1, Gpr176, Bmper, Plau, Rerg, Phlda3, Gadd45b,
Srpx2, Gmpr, Kcnmb1, Bmp1, Hpgds, Ttc22, Cldn1, Prnp, Tlr5, Rdh10, Crygn, Cpe, Slc25a25, Rbfox1, Myc, Nkd1, Cdkn2b, Htra2, Basp1, P3h3, Slc24a3, Fn1, Anxa8, Spsb2, Tpm1,
Adm, Lgals1, Col3a1, Fgg, 2200002D01Rik, Pamr1, Niban1, LHFP, Bmp6, Ifi27l2a, Camk2n2, Pdlim7, Nfkb2, Eid2, Ppp1r14a, Gpc3, F2r, Aldh1a2, Gdf6, Mcam, Hexa, Pkp1, Nfkbie, P2rx1, Tgfb3,
Tnnt2, Itih4, Adam22, Ecrg4, Wtip, Rnase4, Spon2, Ptprn, Pdgfb, Dusp14, P2rx5, Nek6, Tnfsf15, Fgd1, Tnc, Slco3a1, Vwa1, Col27a1, Maged2, C1qa, CAAA01147332.1, Glis3, Fhod1, Bace2, Mmp3,
Medag, Tagln, Galns, Akap12, Myh10, Calhm5, Srd5a1, Lrtm2, Tnfaip2, Kdelr3, Cdc42ep5, Map3k8, Gpr165, Abra, Tppp3, Mmp27, Irx3, Siglec1, Col8a1, Il17d, Psd, Col1a1, Col12a1, Ak5

Down-regulated or lower (250):
2810039B14Rik 4932414N04Rik 9930012K11Rik A430033K04Rik Aagab Abca5 Acp3 Adamtsl3 Adra2c Ago3 AI597479 Aifm3 Ak1 Amot Amph Anxa4 Arhgap12 Astn2 Atp8b5 BC005561 Blmh Btaf1 Btnl9 C1galt1c1 C1qtnf7
Ca13 Cacna2d2 Ccnb2-ps Ccnd2 Cdon Cers6 Ces2g Cfh Cnmd Crtc1 Ctnnal1 Cttnbp2 Cyp27a1 Dctd Dennd11 Dhcr7 Dlgap1 Dusp10 Dusp15 Dync1i1 Dzank1 Elac1 Ephb1 Epn3 Ercc5
Etl4 Fam81a Fgd4 Fgfbp1 Fgfr4 Flrt2 Fn3krp Foxj3 Gab2 Gas7 Gbx1 Gdf11 Ggt5 Gimap3 Gja3 Glb1l3 Gm10778 Gm14325 Gm16042 Gm20716 Gm28036 GM28048 Gm42628 Gm45062 Gm4631
Gm7694 Gm8828 Gm9938 Gpc1 Grhl1 Grm7 Gtf2a1 H2-Q6 H2bc21 Hoxc8 Hycc2 Igkv6-32 Inpp4a Ints12 Itpr3 Jarid2 Kansl3 Kbtbd7 Kcng2 Kcnj2 Kiz Lepr Lig3 Tgs1 Lingo2
Lrig2 Lrrc1 Lrrc49 Luzp2 Lyrm9 Map3k20 Mblac2 Mcc Mdm4 Metrnl Mgat5b Micu1 Mkx Mpp3 Mtcl1 Mtx3 Myh6 Mynn Nap1l1 Ncam1 Ncf2 Nectin4 Nek1 Niban2 Nkain2
Nos1ap Nrdc Nrip2 Ntrk3 Ogfod1 Optn Oxsr1 Pals1 Papolg Parp4 Pcdh9 Pde4dip Pdgfc Peli3 Phf20 Phka2 Pja1 Pak1 Pknox2 Pkp2 Plekha5 Pnma8b Pogk Pogz Postn
Ppp1r14c Ppp4r1l-ps Prr5 Prx Ptar1 Ranbp6 Rasa2 Rasl12 Rassf2 Rassf8 Rbsn Rgs4 Rhpn1 Rmnd5a Rnf146 Rrn3 Samd5 Scai Cd36 Scn7a Scrn3 Serpinb1a Serpini1 Sh3pxd2a Shisa3
Shprh Slc25a32 Slc26a7 Slc35e2 Slc45a4 Smarca2 Sncaip Snx31 Socs4 Sox8 Spats2l Spire1 Sptb Srrm2 Stk26 Stk38l Sulf1 Svip Synj2 Syt9 Tac4 Tbc1d32 Tfrc Thap2 Tiparp
Tle4 Tmem164 Tmem18 Tmem182 Top1mt Trim33 Trpm3 Tshz2 Tspan13 Tspan15 Tyro3 Upf2 Usp46 Wif1 Zbtb37 Zbtb6 Zbtb8a Zfp105 Zfp113 Zfp146 Zfp182 Zfp185 Zfp2 Zfp26 Zfp266
Zfp277 Zfp292 Zfp317 Zfp329 Zfp37 Zfp397 Zfp398 Zfp423 Zfp433 Zfp560 Zfp58 Zfp617 Zfp68 Zfp74 Zfp763 Zfp770 Zfp866 Zfp874b Zfp882 Zfp950 Zfp964 Zfp966 Zmat4 Znrf3 Zzz3
